CPC014 A549 24H-BRD-U00779237-10.0
Homo sapiens, Enrichr library LINCS L1000 Chem Pert

Set type: genes differentially expressed after treatment with a drug or compound
Resource: https://clue.io/

Up-regulated or higher (109):
- ARHGAP33 (Rho GTPase activating protein 33)
- ZKSCAN4 (zinc finger with KRAB and SCAN domains 4)
- CHD8 (chromodomain helicase DNA binding protein 8)
- EHD2 (EH domain containing 2)
- NR4A2 (nuclear receptor subfamily 4 group A member 2)
- MAPKBP1 (mitogen-activated protein kinase binding protein 1)
- ASMTL (acetylserotonin O-methyltransferase like)
- PPIA (peptidylprolyl isomerase A)
- ARL2BP (ARF like GTPase 2 binding protein)
- NRP1 (neuropilin 1)
- ITGBL1 (integrin subunit beta like 1)
- LILRA6 (leukocyte immunoglobulin like receptor A6)
- KCNJ12 (potassium inwardly rectifying channel subfamily J member 12)
- ATOSB (atos homolog B)
- TCP10L3 (t-complex 10 like 3 (pseudogene))
- ITPK1 (inositol-tetrakisphosphate 1-kinase)
- NBR1 (NBR1 autophagy cargo receptor)
- HACL2 (2-hydroxyacyl-CoA lyase 2)
- DNAJC6 (DnaJ heat shock protein family (Hsp40) member C6)
- KLHL20 (kelch like family member 20)
- ITGA2B (integrin subunit alpha 2b)
- TBXA2R (thromboxane A2 receptor)
- P2RY2 (purinergic receptor P2Y2)
- MEIS3P1 (Meis homeobox 3 pseudogene 1)
- NPTN (neuroplastin)
- HUNK (hormonally up-regulated Neu-associated kinase)
- GRM5 (glutamate metabotropic receptor 5)
- HK1 (hexokinase 1)
- DPT (dermatopontin)
- WSB2 (WD repeat and SOCS box containing 2)
- PRNP (prion protein (Kanno blood group))
- NEU2 (neuraminidase 2)
- ADARB1 (adenosine deaminase RNA specific B1)
- MAP4K5 (mitogen-activated protein kinase kinase kinase kinase 5)
- ASAP2 (ArfGAP with SH3 domain, ankyrin repeat and PH domain 2)
- MSX1 (msh homeobox 1)
- AAGAB (alpha and gamma adaptin binding protein)
- PTGDR (prostaglandin D2 receptor)
- EN1 (engrailed homeobox 1)
- HNRNPA3 (heterogeneous nuclear ribonucleoprotein A3)
- OGT (O-linked N-acetylglucosamine (GlcNAc) transferase)
- NRTN (neurturin)
- PCMT1 (protein-L-isoaspartate (D-aspartate) O-methyltransferase)
- TMPRSS3 (transmembrane serine protease 3)
- HUS1 (HUS1 checkpoint clamp component)
- MAPRE3 (microtubule associated protein RP/EB family member 3)
- PBX1 (PBX homeobox 1)
- KIF18B (kinesin family member 18B)
- TM4SF1 (transmembrane 4 L six family member 1)
- ANAPC5 (anaphase promoting complex subunit 5)
- PHC1 (polyhomeotic homolog 1)
- TRAM2 (translocation associated membrane protein 2)
- PPFIBP2 (PPFIB scaffold protein 2)
- ARHGAP35 (Rho GTPase activating protein 35)
- CARMIL1 (capping protein regulator and myosin 1 linker 1)
- MATCAP2 (microtubule associated tyrosine carboxypeptidase 2)
- NQO2 (N-ribosyldihydronicotinamide:quinone dehydrogenase 2)
- QKI (QKI, KH domain containing RNA binding)
- KIF22 (kinesin family member 22)
- IGF2R (insulin like growth factor 2 receptor)
- RBCK1 (RANBP2-type and C3HC4-type zinc finger containing 1)
- P2RY14 (purinergic receptor P2Y14)
- LOC100508797
- HSPG2 (heparan sulfate proteoglycan 2)
- TAF6 (TATA-box binding protein associated factor 6)
- BCL6 (BCL6 transcription repressor)
- PNOC (prepronociceptin)
- ITCH (itchy E3 ubiquitin protein ligase)
- ARHGAP19 (Rho GTPase activating protein 19)
- SHTN1 (shootin 1)
- PMEPA1 (prostate transmembrane protein, androgen induced 1)
- AGER (advanced glycosylation end-product specific receptor)
- NOX4 (NADPH oxidase 4)
- PRDM5 (PR/SET domain 5)
- PTMA (prothymosin alpha)
- KIAA0894
- NPAS2 (neuronal PAS domain protein 2)
- MAP2K2 (mitogen-activated protein kinase kinase 2)
- SYNRG (synergin gamma)
- OLFML2B (olfactomedin like 2B)
- MPP3 (MAGUK p55 scaffold protein 3)
- MTMR7 (myotubularin related protein 7)
- WNT7A (Wnt family member 7A)
- EID1 (EP300 interacting inhibitor of differentiation 1)
- TEAD3 (TEA domain transcription factor 3)
- NCR3 (natural cytotoxicity triggering receptor 3)
- KRT19P2 (keratin 19 pseudogene 2)
- KCNMA1 (potassium calcium-activated channel subfamily M alpha 1)
- NPR2 (natriuretic peptide receptor 2)
- IDH3A (isocitrate dehydrogenase (NAD(+)) 3 catalytic subunit alpha)
- BCKDHB (branched chain keto acid dehydrogenase E1 subunit beta)
- CPSF7 (cleavage and polyadenylation specific factor 7)
- TM9SF1 (transmembrane 9 superfamily member 1)
- ITM2B (integral membrane protein 2B)
- SEC63 (SEC63 protein translocation regulator)
- PPP1R9A (protein phosphatase 1 regulatory subunit 9A)
- AFF1 (ALF transcription elongation factor 1)
- PRDM4 (PR/SET domain 4)
- CDC14A (cell division cycle 14A)
- TCF12 (transcription factor 12)
- RAB3GAP2 (RAB3 GTPase activating non-catalytic protein subunit 2)
- PDE4DIP (phosphodiesterase 4D interacting protein)
- TAF1D (TATA-box binding protein associated factor, RNA polymerase I subunit D)
- CCND2 (cyclin D2)
- MT1G (metallothionein 1G)
- TANC2 (tetratricopeptide repeat, ankyrin repeat and coiled-coil containing 2)
- DDAH1 (dimethylarginine dimethylaminohydrolase 1)
- NRSN2 (neurensin 2)
- APOOL (apolipoprotein O like)

Down-regulated or lower (138):
- ADCY10 (adenylate cyclase 10)
- ADGRB3 (adhesion G protein-coupled receptor B3)
- ADH5 (alcohol dehydrogenase 5 (class III), chi polypeptide)
- ADISSP (adipose secreted signaling protein)
- AKAP1 (A-kinase anchoring protein 1)
- AMACR (alpha-methylacyl-CoA racemase)
- AMPD3 (adenosine monophosphate deaminase 3)
- AP3S2 (adaptor related protein complex 3 subunit sigma 2)
- AP5S1 (adaptor related protein complex 5 subunit sigma 1)
- APEH (acylaminoacyl-peptide hydrolase)
- ARHGAP25 (Rho GTPase activating protein 25)
- ARHGAP28 (Rho GTPase activating protein 28)
- ARHGAP44 (Rho GTPase activating protein 44)
- ARID5B (AT-rich interaction domain 5B)
- ARPP19 (cAMP regulated phosphoprotein 19)
- ATP2C1 (ATPase secretory pathway Ca2+ transporting 1)
- ATP6V1D (ATPase H+ transporting V1 subunit D)
- ATXN7L1 (ataxin 7 like 1)
- AUP1 (AUP1 lipid droplet regulating VLDL assembly factor)
- AURKA (aurora kinase A)
- B3GALT1 (beta-1,3-galactosyltransferase 1)
- BHLHE40 (basic helix-loop-helix family member e40)
- BMP1 (bone morphogenetic protein 1)
- BNC2 (basonuclin zinc finger protein 2)
- BRCA2 (BRCA2 DNA repair associated)
- BSPRY (B-box and SPRY domain containing)
- BTC (betacellulin)
- C2CD2 (C2 calcium dependent domain containing 2)
- C8A (complement C8 alpha chain)
- CA12 (carbonic anhydrase 12)
- CABIN1 (calcineurin binding protein 1)
- CALM1 (calmodulin 1)
- CALML5 (calmodulin like 5)
- CAMK2B (calcium/calmodulin dependent protein kinase II beta)
- CASKIN2 (CASK interacting protein 2)
- CASP3 (caspase 3)
- CBFB (core-binding factor subunit beta)
- CCDC144A (coiled-coil domain containing 144A)
- CCDC33 (coiled-coil domain containing 33)
- CCDC40 (coiled-coil domain 40 molecular ruler complex subunit)
- CCT8 (chaperonin containing TCP1 subunit 8)
- CD47 (CD47 molecule)
- CD81 (CD81 molecule)
- CDC73 (cell division cycle 73)
- CDHR1 (cadherin related family member 1)
- CDKL5 (cyclin dependent kinase like 5)
- CENPC (centromere protein C)
- CEP83 (centrosomal protein 83)
- CFLAR (CASP8 and FADD like apoptosis regulator)
- CHD3 (chromodomain helicase DNA binding protein 3)
- CHIC2 (cysteine rich hydrophobic domain 2)
- CHMP6 (charged multivesicular body protein 6)
- CLN3 (CLN3 lysosomal/endosomal transmembrane protein, battenin)
- CLNS1A (chloride nucleotide-sensitive channel 1A)
- CNIH1 (cornichon family member 1)
- CNOT4 (CCR4-NOT transcription complex subunit 4)
- CNTLN (centlein)
- COL5A1 (collagen type V alpha 1 chain)
- COL9A2 (collagen type IX alpha 2 chain)
- COPS8 (COP9 signalosome subunit 8)
- CPNE1 (copine 1)
- CRB1 (crumbs cell polarity complex component 1)
- CRISP3 (cysteine rich secretory protein 3)
- CRK (CRK proto-oncogene, adaptor protein)
- CSNK1A1 (casein kinase 1 alpha 1)
- CTSE (cathepsin E)
- CTSF (cathepsin F)
- CYP17A1 (cytochrome P450 family 17 subfamily A member 1)
- CYP3A5 (cytochrome P450 family 3 subfamily A member 5)
- DAG1 (dystroglycan 1)
- DAXX (death domain associated protein)
- DDR1 (discoidin domain receptor tyrosine kinase 1)
- DFFA (DNA fragmentation factor subunit alpha)
- DHFR (dihydrofolate reductase)
- DKC1 (dyskerin pseudouridine synthase 1)
- DLG1 (discs large MAGUK scaffold protein 1)
- DSG2 (desmoglein 2)
- EHD1 (EH domain containing 1)
- ELK4 (ETS transcription factor ELK4)
- EML3 (EMAP like 3)
- EP300 (EP300 lysine acetyltransferase)
- ESRRA (estrogen related receptor alpha)
- ESS2 (ess-2 spliceosome associated protein)
- EVA1B (eva-1 homolog B)
- FBXO11 (F-box protein 11)
- FCAR (Fc alpha receptor)
- FDFT1 (farnesyl-diphosphate farnesyltransferase 1)
- FGFR2 (fibroblast growth factor receptor 2)
- FKBP4 (FKBP prolyl isomerase 4)
- FOXA2 (forkhead box A2)
- GBE1 (1,4-alpha-glucan branching enzyme 1)
- GIP (gastric inhibitory polypeptide)
- GLI2 (GLI family zinc finger 2)
- GNA11 (G protein subunit alpha 11)
- GOLGB1 (golgin B1)
- GRB10 (growth factor receptor bound protein 10)
- HAND2 (heart and neural crest derivatives expressed 2)
- HEG1 (heart development protein with EGF like domains 1)
- HFE (homeostatic iron regulator)
- HPRT1 (hypoxanthine phosphoribosyltransferase 1)
- HRH4 (histamine receptor H4)
- HROB (homologous recombination factor with OB-fold)
- HTR3B (5-hydroxytryptamine receptor 3B)
- IQGAP1 (IQ motif containing GTPase activating protein 1)
- JADE2 (jade family PHD finger 2)
- JMJD6 (jumonji domain containing 6, arginine demethylase and lysine hydroxylase)
- KLHL21 (kelch like family member 21)
- LSR (lipolysis stimulated lipoprotein receptor)
- MAP4K4 (mitogen-activated protein kinase kinase kinase kinase 4)
- METRN (meteorin, glial cell differentiation regulator)
- MRPS2 (mitochondrial ribosomal protein S2)
- MYL9 (myosin light chain 9)
- NGRN (neugrin, neurite outgrowth associated)
- NPC1 (NPC intracellular cholesterol transporter 1)
- OARD1 (O-acyl-ADP-ribose deacylase 1)
- ODAD2 (outer dynein arm docking complex subunit 2)
- PGM1 (phosphoglucomutase 1)
- PHGDH (phosphoglycerate dehydrogenase)
- PLEKHM1 (pleckstrin homology and RUN domain containing M1)
- PLS1 (plastin 1)
- PSMD2 (proteasome 26S subunit ubiquitin receptor, non-ATPase 2)
- PTK2B (protein tyrosine kinase 2 beta)
- RAB27A (RAB27A, member RAS oncogene family)
- RPL39L (ribosomal protein L39 like)
- SATB1 (SATB homeobox 1)
- SCP2 (sterol carrier protein 2)
- SH3BP5 (SH3 domain binding protein 5)
- SHB (SH2 domain containing adaptor protein B)
- SINHCAF (SIN3-HDAC complex associated factor)
- STAT5B (signal transducer and activator of transcription 5B)
- TBP (TATA-box binding protein)
- TCEA2 (transcription elongation factor A2)
- TIMP2 (TIMP metallopeptidase inhibitor 2)
- TNFRSF21 (TNF receptor superfamily member 21)
- UBE2L6 (ubiquitin conjugating enzyme E2 L6)
- USP14 (ubiquitin specific peptidase 14)
- UTP25 (UTP25 small subunit processome component)
- ZMIZ1 (zinc finger MIZ-type containing 1)
